flunisolide-6023
Homo sapiens, Harmonizome dataset CMAP Signatures of Differentially Expressed Genes for Small Molecules

Set type: small molecule perturbation
Association: gene-small molecule associations by differential expression of gene following small molecule perturbation
Measurement: gene expression by microarray

Increased expression (95):
ADAM22, ADRA1A, AHSP, AKAP1, ALOX5, AMPH, ATN1, BMP8B, BTF3P11, C1orf116, CACNA1I, CD177, CD300A, CD48, CEP43, CFAP45, CHST4, CNIH3, COL3A1, COL5A2, CTNS, DCN, DISC1, DNAJA4, DYRK1A,
ECE1, EFNB3, EMP1, EZR, F12, FGF4, FN1, FZD10, GABRQ, GALNT8, GARNL3, GP6, H3C11, HEY2, HGF, HSD17B14, HSF1, ICOSLG, IGFBP3, KCNE1, KCNMA1, KEL, KLF13, KMT2A, KRT15,
LGALS9, LMTK1, LOC441601, MLLT10, MORC1, NR2E3, NTRK2, PDGFA, PIK3IP1, PTPN1, PURA, PVR, RAP1GAP, RAPGEF5, RBM12B, REM1, SATB2, SERHL2, SLC1A2, SLC2A9, SLC34A2, SLC43A3, SLCO2A1, SOX2, SP100,
SPOCK2, SPRR2B, STC1, STX2, TAGLN3, TBC1D8, TBCD, TBXA2R, TCF3, TFAP2A, TNIK, TNNI3, UBA7, UBR4, VCAN, VWA5A, ZFP2, ZNF280A, ZNF415, ZNF446

Decreased expression (96):
- CRELD1 (CRELD disulfide isomerase 1)
- LIME1 (Lck interacting transmembrane adaptor 1)
- TRIM5 (tripartite motif containing 5)
- USB1 (U6 snRNA biogenesis phosphodiesterase 1)
- KLF2 (KLF transcription factor 2)
- H1-4 (H1.4 linker histone, cluster member)
- TAB1 (TGF-beta activated kinase 1 (MAP3K7) binding protein 1)
- C22orf46P (chromosome 22 open reading frame 46, pseudogene)
- EFNA3 (ephrin A3)
- TMPRSS4 (transmembrane serine protease 4)
- NDOR1 (NADPH dependent diflavin oxidoreductase 1)
- DGAT1 (diacylglycerol O-acyltransferase 1)
- RAB36 (RAB36, member RAS oncogene family)
- RHBDD3 (rhomboid domain containing 3)
- WDR7 (WD repeat domain 7)
- SPAG7 (sperm associated antigen 7)
- CCDC69 (coiled-coil domain containing 69)
- H4C4 (H4 clustered histone 4)
- GPC3 (glypican 3)
- HYI (hydroxypyruvate isomerase (putative))
- GPATCH2L (G-patch domain containing 2 like)
- ABL2 (ABL proto-oncogene 2, non-receptor tyrosine kinase)
- OR7E47P (olfactory receptor family 7 subfamily E member 47 pseudogene)
- IL1RAPL2 (interleukin 1 receptor accessory protein like 2)
- MORN1 (MORN repeat containing 1)
- RCAN3 (regulator of calcineurin 3)
- PDE5A (phosphodiesterase 5A)
- CD83 (CD83 molecule)
- FOXI1 (forkhead box I1)
- ZNF442 (zinc finger protein 442)
- TUBG2 (tubulin gamma 2)
- LHX1 (LIM homeobox 1)
- IRF6 (interferon regulatory factor 6)
- ZNF37BP (zinc finger protein 37B, pseudogene)
- ROM1 (retinal outer segment membrane protein 1)
- USP20 (ubiquitin specific peptidase 20)
- TOR4A (torsin family 4 member A)
- BAHCC1 (BAH domain and coiled-coil containing 1)
- POLL (DNA polymerase lambda)
- MMP3 (matrix metallopeptidase 3)
- ERCC6 (ERCC excision repair 6, chromatin remodeling factor)
- STIM1 (stromal interaction molecule 1)
- DNM3 (dynamin 3)
- UBTD1 (ubiquitin domain containing 1)
- ZNF821 (zinc finger protein 821)
- THBS3 (thrombospondin 3)
- BCL11B (BCL11 transcription factor B)
- MAP4K2 (mitogen-activated protein kinase kinase kinase kinase 2)
- FMOD (fibromodulin)
- CLDN17 (claudin 17)
- SLC5A5 (solute carrier family 5 member 5)
- GLCE (glucuronic acid epimerase)
- USP19 (ubiquitin specific peptidase 19)
- PREX2 (phosphatidylinositol-3,4,5-trisphosphate dependent Rac exchange factor 2)
- VCPIP1 (valosin containing protein interacting protein 1)
- STARD13 (StAR related lipid transfer domain containing 13)
- CTSF (cathepsin F)
- CISH (cytokine inducible SH2 containing protein)
- AHNAK2 (AHNAK nucleoprotein 2)
- CLDN15 (claudin 15)
- MMP15 (matrix metallopeptidase 15)
- IL4R (interleukin 4 receptor)
- ACTL8 (actin like 8)
- MINDY3 (MINDY lysine 48 deubiquitinase 3)
- SLN (sarcolipin)
- ZNF428 (zinc finger protein 428)
- LINC00597 (long independently transcribed non-coding RNA 597)
- IFI35 (interferon induced protein 35)
- DNMT3A (DNA methyltransferase 3 alpha)
- RAD54L2 (RAD54 like 2)
- CUZD1 (CUB and zona pellucida like domains 1)
- CRYGC (crystallin gamma C)
- C8orf44 (chromosome 8 putative open reading frame 44)
- RPGR (retinitis pigmentosa GTPase regulator)
- CAPN15 (calpain 15)
- NPR3 (natriuretic peptide receptor 3)
- UNC119 (unc-119 lipid binding chaperone)
- NNAT (neuronatin)
- TRPM4 (transient receptor potential cation channel subfamily M member 4)
- WDR33 (WD repeat domain 33)
- H2AC14 (H2A clustered histone 14)
- HPN (hepsin)
- LRRC20 (leucine rich repeat containing 20)
- SULT2B1 (sulfotransferase family 2B member 1)
- TMCC2 (transmembrane and coiled-coil domain family 2)
- VPS9D1 (VPS9 domain containing 1)
- NOL10 (nucleolar protein 10)
- MAB21L4 (mab-21 like 4)
- LYL1 (LYL1 basic helix-loop-helix family member)
- B3GALT4 (beta-1,3-galactosyltransferase 4)
- CDC42EP1 (CDC42 effector protein 1)
- GABRB2 (gamma-aminobutyric acid type A receptor subunit beta2)
- ATG10 (autophagy related 10)
- LONRF3 (LON peptidase N-terminal domain and ring finger 3)
- VPS50 (VPS50 subunit of EARP/GARPII complex)
- CYP7B1 (cytochrome P450 family 7 subfamily B member 1)
